CB-44-FA25_10uM
Homo sapiens, Harmonizome dataset NIBR DRUG-seq U2OS MoA Box Gene Expression Profiles

Dose=10uM, N-Tosyl-L-phenylalanyl chloromethyl ketone (Novartis, 439647)

Link: https://pubchem.ncbi.nlm.nih.gov/compound/439647
Set type: drug perturbation
Association: gene-drug perturbation associations by differential expression of gene following drug perturbation
Measurement: gene expression by RNA-seq

Increased expression (32):
RPL31 RHOG SERP1 ITM2C PGP UPP1 PRRX2 FTL FBXW5 BLVRB C19orf33 PPDPF CLPP GRINA CAMTA1 VAPA ARHGEF25 EIF3C IRAK1 GPS2 JMJD4 RPL18A HMGA1 RNF181 PSMD12
TNFSF9 ITGB1 FTH1 SLC48A1 EMP3 WDR13 NOP53

Decreased expression (13):
TPM1 CALR ATP6AP1 DHRS2 ANAPC11 MCM3 KRT75 DNAJA1 SGPL1 CCDC167 VPS52 SDR39U1 SPARC
